Cell-essential genes in PE/CA-PJ15
Homo sapiens, BioGRID ORCS

Authors screened for genes whose KO resulted in decreased fitness in this oral squamous carcinoma cell line

Cells: PE/CA-PJ15 (Tongue Cancer Cell Line)
Setup: Timecourse, 18 Days
Phenotype: cell proliferation
Library: Human Improved Genome-wide Knockout CRISPR Library (CRISPRn, knockout, Cas9)
Format: Pool, negative selection
Genes scored: 17988
Analysis: MaGeCK
Hit criterion: Score.3 (FDR) < 0.05
Study: Chai AWY (2020), PMID 32990596

Hits (1229):
PPP1R8, ARFRP1, CENPM, RAN, CRCP, BRF1, PUF60, RPL13, INTS6, PSMG4, CDC27, SPOUT1, GSPT1, ARPC4, AURKB, SNU13, POP5, CDK1, UBE2M, CCT3, MEPCE, RPL11, SNRPD3, FAU, RPL28,
IMP3, POLD1, SRSF2, YRDC, IARS1, PPIL2, GPN2, PSMB5, AARS1, BUB3, SNRPD2, SEC13, SMU1, RPS19, DDX54, RUVBL2, CCND1, RACK1, AQR, BANF1, EIF3A, PRPF19, BIRC5, RBM14, TBL3,
GMPPB, CIAO2B, PSMA6, WDR18, NELFCD, TRMT112, DHPS, UBE2I, ATP6V0C, NIFK, DTL, PPAN, PRPF8, HSPA9, WDR77, KAT8, INTS11, PHB2, NLE1, ESPL1, CTDP1, PSMB3, SF1, EIF4A3, PSMD11,
SBDS, LAS1L, SF3B5, KIF23, DHDDS, CLTC, ALG2, TUBB4B, PRPF31, RPL30, POLR2A, SRSF7, ATP6V1E1, TAF6, LSM2, TICRR, SF3B3, EIF3B, DCTN3, RPS8, CDC20, POLR3A, LSM7, CDIPT, DKC1,
RRS1, HNRNPK, PPP4C, MRPL34, POLR2F, PHB1, RPL18, ATP6V1A, SF3A3, TSR2, TAF1C, RPL36, TXNL4A, CDC16, SACM1L, NXT1, SF3B6, SNRNP25, CCT8, PPWD1, RRM1, FDX2, CPSF3, CLP1, MYC,
COPB2, EFTUD2, EIF3D, KATNB1, EIF1AY, SNUPN, TIMM10, NUDT21, SNW1, CKAP5, SARS1, CSE1L, RPL23, SNRPD1, YARS1, LUC7L3, PSMB4, XAB2, PRMT1, SRSF3, POLR2E, ARL2, GINS4, GNL3, VPS28,
MARS1, COPB1, MCM2, TUT1, RAD51, ARIH1, RANGAP1, POLR2G, SPC24, NAT10, SIN3A, NAA50, SEC61A1, GNB1L, QARS1, HAUS1, PELO, PCID2, PSMC3, THOC2, EXOSC6, MOCS3, HAUS5, FNTB, FARSA,
TONSL, LSM4, POLR2D, EIF2S1, MAK16, LTO1, MAX, SUPT5H, ACTR1A, ADAR, PSMD12, MFAP1, PGD, NELFB, TBCB, VCP, PSMA7, RPL27A, ECD, NARS1, HCFC1, ABCE1, PDCD7, WDR7, UBA52,
LYRM4, DYNLRB1, POP1, EIF6, MCM7, MCM3AP, BOP1, IPO13, ELP1, PRIM1, USP39, RPA3, CCT7, DDX47, ABCB7, UFD1, CENPA, ATP6V0D1, NAA15, ANAPC10, RRP9, PLK1, RPS11, SRSF1, CTCF,
POLR3B, ILF3, SNRPB, MED11, PSMB2, FDXR, DDX20, RBBP4, UTP20, INTS9, WDR75, DMAP1, EFL1, TUBGCP6, MDN1, NSL1, RPL8, PES1, TUBG1, GTF3C5, NOP16, SDHC, PAK1IP1, COPS5, SARS2,
PSMD6, RPL10A, RPLP1, UXT, NIP7, OSGEP, RFC5, SNRPF, POLR3K, EIF3F, POLR2L, WDR43, GTF2A2, SNRNP70, NUP88, PDCD11, EIF3I, CPSF2, GUK1, RRP7A, SART3, ADAT3, POLR2C, POLR2H, RPS21,
CDC37, RTCB, RCC1, SNRPA1, PGK1, TPT1, CSNK1A1, NRF1, HNRNPL, UPF1, ALDOA, UBE2C, THOC3, CDK6, VMA22, EXOSC4, CYB5B, ALYREF, TOP2A, TRAPPC1, GINS2, TTC27, PSMC6, CHMP2A, PPP2R1A,
HSCB, CDC23, UTP4, MMS19, PRPF38A, EEF2, TFIP11, PLRG1, TLK2, RPS20, DDX49, PKMYT1, CNOT3, POLR3E, PGS1, COPZ1, IGBP1, GTPBP4, MAD2L1, RBMX, DUT, CENPN, TSLIG1, SOD1, RPS7,
SRP19, VRK1, POLR1B, PSMA5, SNF8, CCAR1, PCBP1, CWC22, MAD2L2, PSMD3, RPS3, CRNKL1, CARS1, SYMPK, ERCC3, EIF4G1, EIF1, FBXO5, UTP6, PWP2, AAMP, PPIL4, EAPP, PSMC4, POLR2B,
PSMD2, SKIC8, TSR1, MED26, CHAF1B, SHQ1, MED20, NUCLEOLIN, H2BC9, ELOB, PSMD13, CHMP7, PRC1, AP2S1, ERH, NCAPG, COPA, CDC7, TUBA1B, RAB35, KANSL3, KARS1, DYNC1H1, THG1L, GTF3A,
RPAP1, MTREX, SNRNP200, PMVK, SDE2, GRWD1, CINP, RPL13A, ZPR1, CCT6A, EIF2B4, U2AF1, NPLOC4, TPR, GEMIN8, GPN1, MFN2, PRPF38B, SRP54, VPS18, BYSL, CPSF1, LSM10, CPSF4, CSNK2B,
RPP38, COPS8, DBR1, LONP1, POLR1F, ZMAT2, VIRMA, SSU72, TBCD, CLNS1A, GEMIN4, SPRTN, RAD51C, RBM25, DOHH, RPS23, PKM, RPN1, NOL6, PCNA, SCD, TUBGCP4, NCAPH, NHP2, NUTF2,
GMPS, EXOC3, XRCC6, TRIAP1, DDX23, SF3A2, TOPBP1, CAPZB, AIRIM, DHX33, GMNN, UBL5, KIF18A, DTYMK, NOL9, SRSF11, RRM2, DHX37, PAM16, PRPF40A, GINS1, EIF3J, URB1, MCM4, SETD2,
SUPT6H, COG3, BUD31, WWTR1, PPP1R12A, ACTL6A, HNRNPM, EIF5A, STN1, POLR3C, SNAPC3, RFC2, GEMIN7, TOE1, CCNK, PRMT5, HEATR1, CDK9, DIMT1, SAE1, RPF2, ATP5F1B, TIMM13, PTPN11, HMGCR,
VARS1, TRNT1, CENPW, GPX4, IMP4, RPL3, UBTF, RPLP2, DDOST, NVL, TPRKB, ACTB, RTF2, NOP56, RIC1, TRAPPC3, RPLP0, NDE1, SPCS3, CHCHD4, SLC35B1, GRB2, SMC2, PMPCB, SNRNP35,
PRELID1, GLRX3, COPG1, SMC1A, ZNF207, RPS9, GAPDH, NCBP2, RPL37A, SYS1, NOC4L, SF3B4, PFDN5, BCAS2, MARS2, PHAX, RPE, WDHD1, ENO1, ATP5MF, OGT, PDPK1, H2AC17, VPS53, DAD1,
BUD23, PMF1, RPL19, ADSL, RPP14, SETD1A, WDR70, PAFAH1B1, INTS4, ANKLE2, LIAS, GRPEL1, RPS4X, TXNL4B, UBA1, ATP6V1G1, NUBP2, WDR33, NEDD8, DDB1, RABGGTB, CDT1, TUBGCP2, ACTG1, WARS1,
MRPL55, POLR1C, PRPF4, U2AF2, BRD4, SNAPC2, RPS24, ATP6V1H, RBX1, COPS6, GNL2, NCBP1, CAND1, HMGCS1, GPKOW, ELP5, ACTR10, ANAPC1, SMC6, RSL1D1, RCL1, YAE1, TOMM40, RPS13, SFPQ,
TRAPPC8, PFDN2, RHEB, PARS2, PSMB7, H2BC3, METTL16, ARMC7, RPL18A, ARCN1, TRMT61A, MVD, NUMA1, RBBP5, SMC4, SPDL1, DHX9, LSM5, EXOSC9, DNMT1, TELO2, COG8, VPS25, BCL2L1, ELP4,
CHERP, CTU2, POLR1E, HYPK, MRPS18A, CTNNBL1, OIP5, GARS1, ABRAXAS1, NUP155, EIF2B3, MAT2A, SRBD1, EGFR, POLR1H, DCTN5, YJU2, NDOR1, CMPK1, PTPA, METAP1, INCENP, NUP85, CAD, KRTAP4-11,
DHX16, RPS16, HDAC3, PSMB6, NOP58, PSMA3, CCNA2, SNAP23, PSMD4, U2SURP, POLD2, TP53RK, RPA1, NUP133, KNTC1, CWF19L1, RPL27, WDR83, NAA20, PSMA2, MRPL47, DIS3, MCM5, CFAP298, PISD,
KRR1, FNTA, XRCC5, GTF2B, NOL7, ELP3, SSRP1, RAB6A, SBNO1, PAXBP1, BTAF1, PSMA1, GTF3C2, EFR3A, IMPDH2, GTF2E1, UTP15, NUBP1, TKT, LIMS3, EWSR1, INTS1, PSMG3, DHX15, TACC3,
CFAP20, GBF1, ATXN10, COPS4, TTC4, NRDE2, SF3B2, RPL6, NFRKB, ORC6, CTC1, CRLS1, TRA2B, ZBTB35, INTS8, CDK11A, ATP6V0B, TOP3A, RRN3, RFC4, MTG2, STRAP, MVK, VPS16, DDX51,
UTP25, NOB1, EXOSC8, EIF3G, FARSB, URM1, SSBP1, RPP21, NAPA, KPNB1, SUPT16H, COPS2, KIF11, MYBBP1A, PLK4, PTPMT1, GPI, CDC5L, MED22, TUBGCP3, AFG3L2, LSM11, VARS2, MRPL43, TRIM37,
TRPM7, RBM19, DDX21, VMA21, ANAPC11, INTS10, NOC2L, AP2M1, FOXM1, ATP6AP1, NOL10, MED4, TFDP1, POLR2I, DYNC1I2, CDC45, RPP30, ABCF1, RMP64, CIAO1, FEN1, PPP1R15B, GAK, HAUS4, CLASRP,
BRF2, CENPC, CCT2, MED6, DNAJC11, ATP5F1A, HAUS2, EIF4A1, VEZT, RPL15, PSMG2, NUP160, CHEK1, EXOSC3, SMG6, SRSF10, PSMD1, CIMIP2A, PRELID3B, MRPL10, GEMIN6, ALG1, EPOP, MED30, SDAD1,
RPL36A, YJU2B, SNRNP27, EDF1, RPA2, VHL, VPS37A, SS18L2, CRACD, RPL35, INTS5, UPF2, DCTN6, METTL14, CSTF3, ATP6V1B2, PRR13, RPS5, LETM1, RAE1, RPS15, XRN1, TARS1, RINT1, CTU1,
TOMM22, PDRG1, TTI2, ELL, TTC1, FIP1L1, KIN, HAUS7, JMJD6, PPIL1, SF3B1, NOM1, COPE, SMC5, RAD51D, CCDC12, UBAP1, POLD3, AMD1, UFL1, TCOF1, ELOF1, HJURP, USPL1, RBM17,
ATP5F1D, RIOK2, STX18, CIAPIN1, CDC73, TFRC, KLF16, NR2C2AP, CHAF1A, DDA1, EXOC1, PRPF6, UTP11, CTR9, DARS1, PQBP1, MAGOH, LARS1, NEDD1, WBP11, TUFM, NUP205, GTF3C4, SNRPB2, NPAT,
WEE1, TSEN2, DDX56, SNRNP40, ZWINT, SEH1L, BRIX1, CHMP6, ZRSR2, PFN1, PCF11, NMT1, RPF1, CFL1, CDCA5, VMP1, PGGT1B, SLU7, HAUS6, ZNHIT2, COG6, LIN52, URB2, WDR82, ISCU,
CDC25A, SART1, RUVBL1, HTATSF1, POLE, UTP18, NSMCE1, SRP72, UBR4, CIAO3, IPO11, ATP2A2, DCP2, DDX18, DGCR8, TUBB, NAA25, DEXI, NCAPG2, H2BC4, CDK2, PNN, MCM3, NRBP1, ABT1,
PPA1, SAP30BP, GTF3C3, WDR12, RPL14, RBM10, SLC35A2, PABPN1, DOLK, TAF1A, POP4, VCPIP1, EIF2S3, ZBTB17, HNRNPH1, MRPL23, RACGAP1, LARS2, SAMM50, RNF20, GATB, WDR3, ATP6V1C1, CHMP5, ZNF407,
RPUSD4, NUDC, PSMG1, ELAC2, DDX10, EXOSC2, AARS2, COG1, EIF2S2, E2F4, TRRAP, PRUNE1, EIF5, DHX36, DNM2, PPP1CB, GTF3C1, SFSWAP, TANGO6, TRMT5, EDC4, PIK3CA, ANAPC2, KIAA2013, SON,
ATP6V0E1, CMTR1, RASGRP2, INTS2, TAF1, RNPC3, PSMC2, RPL34, ARHGAP11B, CDC40, YKT6, EXOSC7, CCNB1, INO80, UBAP2L, MYH9, MRGBP, UBE2D3, DDX59, DDX28, RBBP6, CEP192, DNAJA1, ZNF335, MRPL27,
CCNH, BMS1, CDC123, HINFP, FDPS, F8A3, RPL5, QRSL1, PREB, NKAP, NHLRC2, FCGR1BP, PSMA4, ERCC2, MRPL4, EPRS1, NUP50, CDC42, RBBP8, KANSL2, POMP, MCMBP, RNMT, TRIR, PPP1R14B,
GEMIN2, TINF2, RAMAC, MED28, SLC25A3, SENP6, NSA2, FBL, NELFA, ATP1A1, WAC, NDUFAB1, TUBA1C, NCAPD3, FBXO42, SGO1, WDR55, ENY2, PCYT1A, THOC5, SLC39A7, UBE2V1, TEAD1, USP10, FERMT3,
YTHDC1, FOSL1, SRRM1, H2AC15, THAP1, PPP1R10, CENPK, POLA2, RPL24, HNRNPU, DPH2, RGP1, GEMIN5, TRAPPC5, COASY, YARS2, MCM6, PELP1, ATR, RMP24, DPAGT1, POP7, GTF2F2, PYROXD1, POLR1A,
XRN2, IFITM3, H2BC8, BUD13, EIF2B2, MRPS12, GTF2H1, RIOK1, WDR36, TMEM165, INTS15, MED17, SUPV3L1, IDH3A, GGPS1, MTPAP, SF3A1, CMTR2, PPP1R7, WDR1, EXOSC5, NOSIP, PNKP, MRPL41, DONSON,
ALG11, EEFSEC, RAP1B, LSG1, TTI1, BCS1L, RNGTT, NUP214, DSCR4, XRCC2, PPAT, SEC63, NELFE, CEP85, TPX2, NUP43, MPDU1, H2AC14, BACC1, KLC2, MRPL38, ESS2, DDX1, DCPS, STAG2,
GTF2H3, SLC38A2, CENPL, MRPS25, CENPE, KCMF1, BUB1, RAB7A, SUGP1, UPK3BL1, LTV1, CNOT11, EIF4G2, SRSF6, MAD2L1BP, NOL8, ZNF574, TRAPPC2, C19orf53, POLR1D, MRPL21, JTB, TRMT6, EEF1G, TOMM70,
NOLC1, POLE2, TIMM9, IARS2, NGDN, RNF4, CNOT1, TUBGCP5, DDX5, MCTS1, SSB, CHORDC1, MMS22L, TEN1, DHX8, DNAJA3, XRCC3, OPA1, TEX10, DDX41, RPS12, DDX39B, ARHGEF7, DAP3, HSD17B10,
SYF2, ISG20L2, UNC50, PIP5K1A, RRP15, EIF3CL, PRKRA, SMARCB1, MPRIP, MRPS34, MRPL46, PSMD14, CCT5, GABPA, TAF1B, DR1, FANCI, MRPL44, RPS18, PTBP1, RAD23A, MRPS24, AFG2B, UBA3, MRPL20,
NAA10, ANAPC5, ATP6V1F, TECR, RPS6, VPS72, ETF1, SRPRA, MED12, FXN, H2BC11, SRPRB, MYBL2, MED9, OGDH, SOD2, LCN15, PCBP2, DPH3, MRPS28, HGS, MRPS33, PNPT1, CDK7, DNTTIP2,
MRPS27, TOP1, VBP1, CIRSR, PPP1CA, AHCTF1, TAF8, NSMCE4A, TRAIP, RPN2, EIF2B5, GTF2H2C, ATP5PB, LDHA, MRPL45, RHOQ, ALG1L1P, RPL32, THOC7, RPL7, ELOC, H2BC7, RPL38, SNRPE, RPL17,
RPL31, RPL26, RPSA, BCL2L2-PABPN1
